GSE205556 2 V 0 BEXAROTENE HUMAN
Homo sapiens, Enrichr library RummaGEO DrugPerturbations 2025

Study: GSE205556
Set type: genes differentially expressed after treatment with a drug or compound
Resource: https://rummageo.com/

Up-regulated or higher (186):
NDRG1, SLC37A2, ZGLP1, SPATA25, AKR1B1, CMBL, KCTD1, TSPAN11, ABCD4, EBF4, SMAD9, CD38, RNF207, HTATIP2, TRIM56, ZNF594, NEMP2, RNF141, PDGFRA, HHAT, AMT, DHRS3, ZNF609, KCNIP2, EHMT2,
SPRY4, ANO3, ZDHHC7, TMEM74B, CA8, PPM1D, DGKH, FKBP4, CARD16, ANXA10, UPB1, STRA6, NMT2, NR1D1, IVL, ZNF284, CLEC2D, VPS13D, ANKRD10, SP100, CASP5, SNX27, MYO10, SMIM3, ICAM1,
WNT2B, CLK4, EFCAB13, ZFP62, MAPK13, WNT10B, CMPK2, ZNF550, SLC35B4, NGFR, GNPTAB, PRKAG2, OSBPL7, ZNF792, SMAD3, SRRM5, TG, NRIP1, SAXO6, RAD52, TMTC2, MOV10L1, PLK2, HSPA6, GABRE,
MFSD1, SYTL3, MPP3, IGFL4, PGBD2, KANSL3, DISP1, ZKSCAN4, CCDC163, IFT81, PTPRJ, CAPN3, ZBED3, OPRL1, ID1, WARS1, HTR6, OLAH, ARL14EPL, C3orf62, PARP16, LRRC66, TRIM38, CFH, ITGA9,
CEP85L, ZNF33B, PELI2, TIA1, RGS2, GABRQ, ZNF862, ONECUT2, HOXB4, KIAA0513, CYP26A1, HIPK2, B4GALT5, EDA2R, TMCO4, ITPRIP, SYTL5, ETV1, DNASE1, SARM1, CYFIP2, RARB, WWC3, ZNF169, ADAM19,
ARHGAP20, PLAAT3, CFI, MMP11, ID3, LONP1, LTBP3, TOX2, IL18BP, SEMA6B, NAPSA, CYP26B1, KIRREL2, RALGAPA2, SLC15A3, CYP26C1, RNF144A, PRKX, CD1D, RARRES1, AARS2, IGFBP6, LXN, DLC1, ARAP3,
EGFR, ADCYAP1, SPTA1, HPS3, MOV10, ENTREP2, ATP9A, DOCK11, ARID1A, SULF1, TRIM6-TRIM34, CCL26, ZSCAN20, STOM, VSIG10, ZNF891, AKAP1, COL23A1, BCL2L11, EEF1AKMT3, TLR3, RSAD2, PNMA3, ERVMER34-1, ZBED8,
MAMDC4, COLEC11, EPHA2, CENPV, SOX9, PHF12, SLC16A2, EPAS1, MICOS10-NBL1, UBA7, ATP2C1

Down-regulated or lower (230):
ABHD11, ACACA, ACTR3, ADRA2A, AHNAK2, AIMP1, AIMP2, ALDH4A1, ALDH7A1, ALDH9A1, ANXA7, APRT, ARFGAP3, ARHGDIA, ARHGEF10, ARPC2, ARPC4-TTLL3, ATP5F1B, ATP5PO, B4GALT2, BACC1, BCL10, BMPER, BRK1, BUD31,
C1D, CALM2, CALM3, CALU, CAMK2G, CAPNS1, CAVIN1, CD248, CD59, CD68, CD99, CDC16, CDCA7L, CETN2, CITED2, CNOT12, COL12A1, COL5A3, COL6A1, COL6A2, COL8A2, COPZ2, CORO1C, COXFA4, CRK,
CSNK1A1, CSRNP1, CSTB, CXXC5, DAB2, DCPS, DENND2C, DHRS7B, DLGAP4, DNAJC5, DRD1, DUSP14, DUSP5, EEF2K, EGR1, EGR2, EHD2, EIF1, EIF4A1, EIF4E2, EIF4G2, EML1, EMX2, ETF1, FARP2,
FAT4, FKBP9, FNDC3B, FOSL2, FOXD1, FRG1, FSTL1, FXYD1, GABBR2, GAS1, GLT8D1, GNL2, GPSM3, GRAMD2B, GTF3C6, H3-3B, HMGCR, HNRNPK, HR, HYCC1, IER5, IFT122, IPO4, ITGA11, ITGA7,
ITGB8, KCNK2, KCTD11, KIF1B, KLF6, KPNA2, LASP1, LMBR1, LMCD1, LMNA, LOXL1, MAFF, MAMLD1, MAP2K3, MAP3K7CL, MEAK7, MIPEP, MRPL15, MTCL1, MTSS2, MXRA7, MYO1B, MYO9A, NAALADL2, NDEL1,
NEK7, NLN, NRXN2, NT5E, OLFM2, OMD, OR8D1, PALM2AKAP2, PARVA, PBDC1, PCCB, PDLIM2, PEA15, PHEX, PHLDB1, PKNOX1, PLAC9, PLP2, PMM2, PMVK, POLD2, POLR1A, PPIA, PPIC, PPP1R14B,
PRADC1, PRICKLE2, PRKAG1, PRKAR2A, PRR33, PSD2, PSMC2, PSMC3, PSMD13, PSME4, PTPRC, PWP1, QTMAN, RAD23B, RBM3, RDH5, RECK, RHOA, RHOB, RNASE1, RNASEH1, RNASEH2A, RRAS2, RUBCNL, S100A11,
SBDS, SDHC, SEC61B, SEMA3F, SEMA7A, SEPTIN11, SERPINB7, SERTAD1, SH3BGRL3, SIGMAR1, SLC2A4RG, SLC66A3, SMARCE1, SPDL1, SRC, SSBP1, STAT1, STEAP1B, STOML1, STX2, SWAP70, TACC1, TAF9, TENM2, TEX26,
TFCP2, TFE3, THAP8, THY1, TMEM11, TMEM17, TMEM231, TNFRSF12A, TPD52L2, TPM4, TRMT6, TSLIG1, TUBA1B, TUBA1C, TUBB, TUBB4B, TUFT1, TXNL4A, UBE2F, UBXN11, UCK2, UGDH, UST, UTP3, VIM,
VSIG10L2, WEE1, YBX1, ZC2HC1B, ZNF281
